Organism: Homo sapiens
Source: Harmonizome dataset LINCS L1000 CMAP Chemical Perturbation Consensus Signatures
Set type: small molecule perturbation
Association: gene-small molecule associations by differential expression of gene following small molecule perturbation
Measurement: gene expression by L1000 assay

Increased expression (194):
ENOSF1, EIPR1, PTPN12, TMEM248, SMCHD1, TYMS, IFNA4, TOP2A, RALB, TRMT13, ASPH, TPM1, SLC25A24, KRT10, CFL1, INPP1, GBE1, FCAR, ANAPC13, BET1, CDKN1B, HPF1, CPN1, ADAM9, DPYD,
KRIT1, TAS2R14, SLC20A2, PRPF38B, ARFIP1, DPAGT1, MCFD2, DEK, GFRA4, ATF1, TRIT1, PPA2, CSN2, UMPS, ZBED5, UBE2I, LAPTM4B, TCERG1, FADD, UBE2V2, PLAGL1, SLCO2B1, GATAD1, PRR16, LRRC8D,
CDC5L, CCDC90B, TCF12, RMI1, SLC5A7, NETO2, CAPZA2, IGFBP4, TMX1, SELENOF, GLRB, MSL1, HEATR3, UBE2E3, MCM4, OSBPL11, SCFD1, GNAI3, PDGFC, SELPLG, MELK, ABCE1, APOL1, DLGAP1, NEMF,
TCF4, MOCS2, ADAMTSL4, RNF138, GNG10, PDSS2, YES1, CA14, LUZP2, ERO1A, PCDH17, NDUFS4, CYRIB, PRCP, DCTD, DCK, NEU3, ANXA7, MSRA, COPS6, LSM6, PEF1, TDP2, ZWINT, CDK4,
CSTF3, DYNC1I2, WASHC5, CLEC4E, LARP7, TRMT5, FGF23, ASF1A, FNTA, DLK2, MAGEF1, KDM8, CPEB1, MYCBP, PFN2, GPX2, CCDC91, KYAT3, ZZZ3, MRPL3, C3AR1, GTF2A2, MMACHC, CRYZ, WDR82,
TMEM231, PHKB, ORAI3, OR5I1, MAD2L1, INA, ALDH1L1, ZNF280D, ZNF280A, TMEM11, GDF5, PSMA7, SDHD, IFT46, TASOR2, ANXA1, OR52A1, KCTD20, IKBKB, PKN2, BICC1, CTBS, FPR2, SNAI2, TIA1,
RFC4, PSMB2, IBTK, IDO1, ZMYM4, ITGAX, WIPF1, MAGEH1, MUC1, ANO1, ANP32A, MARCHF1, ABCA11P, CCND3, PIGK, CFAP74, SIRAL2, HADHB, ELK3, MEFV, SPG21, GLIPR1, MPHOSPH6, IFNA7, SCD5,
DPY19L1, SNRPD1, HTN1, EIF3J, MGAT2, ATP2C1, PCID2, ANGPTL2, H1-6, CYP2C19, STXBP3, RBM7, PSMD7, ACOT13, ATM, RPAP3, TINF2, RRM1, POLD3

Decreased expression (197):
RPIA, FYCO1, DHRS3, EPB42, USP19, CCNT1, GID4, CEP85, MAST4, DDN, TBC1D17, BBLN, ASXL1, IL33R, ST6GALNAC4, NDRG4, EEF1A2, TM7SF2, TMEM160, ANO10, RBM38, MAP4K2, CCNJ, SYT1, IZUMO4,
SLC38A12, ATF7IP2, CAPN9, MARCHF2, ATP1A3, CHD1, AHSP, TCF15, IFI27, RND1, CHST7, FZR1, TEX14, UROS, MYCT1, XPO4, GRN, TIMM44, TFPT, PPP6C, CLTB, DAG1, SLC68A1, POU3F1, HDAC5,
NOSIP, GPC4, TLE3, ABCB9, SLC38A1, ADIPOR1, LTK, ATF4, ECHDC2, DBNDD1, ATXN2L, NAA16, NELL2, HLA-A, SLC4A3, MTRF1, MX1, SEPTIN6, NEDD9, ALK, SACK1E, LIM2, FLAD1, SEC14L4, BRINP3,
SBNO1, SPIB, BSG, BRAP, PAPSS2, PIN1P1, BMP6, PEX5, IL21R, DUSP8, GSN, FADS3, SH2B2, ASB6, ASCC2, SAP30L, PSPC1, CYTH2, ABCD1, IRF3, BOK, USP9X, HNF4G, AKAP8L, CCNA1,
NMRK2, ICAM5, ACSS3, SLC6A8, NUCB1, NFKBIA, TRIM28, FOXJ3, ERCC2, ENDOG, SLC49A3, ZRSR2, NFKB2, PSME4, RNF123, TPSD1, LGALS3, HEXA, GNRH1, ATP2C2, EHD4, SGCA, CADM4, MMP17, LONRF3,
SYTL2, EPAS1, IFI6, RELB, VAMP5, TH, CGB3, FMO5, GPRC5C, HABP4, BIK, NR2C1, ZNF473, LZTS1, RNF10, TMEM187, MEF2A, PCDHA10, WDTC1, ETV2, UAP1L1, LY9, DHTKD1, MTMR12, CD9,
SIGLEC6, SORL1, GFOD1, IRF7, ZNF211, RAB4B, BCL2L1, LRCH1, TMEM59L, EIF5B, ARF1, POM121, LRRFIP2, HDHD3, KLHL24, AVP, SLC25A31, NR4A3, CHPF, ISG15, PPFIA3, HBQ1, DOK3, RNF2, DEPP1,
IP6K2, LFNG, TSC1, CUX1, FABP3, GALNT6, MIPEP, HAND2, PLEKHM2, SERTAD3, PLXNB3, KDM4C, MARCHF6, PTPRS, PLD3, LONP1, AP5Z1, RNF103, KLHL18, POU2F1, ARID4B, SNCA

Gene list: BRD-K26850845
